# Naftidrofuryl

Organism: Homo sapiens
Source: Enrichr library LINCS L1000 Chem Pert Consensus Sigs
Set type: genes differentially expressed after treatment with a drug or compound
Resource: https://maayanlab.cloud/sigcom-lincs/#/Download

Up-regulated or higher (247):
OMD, FZD2, SCGB1D2, SPC25, E2F2, BMPR1A, NFIB, HILPDA, PRSS8, WASF1, PLAAT4, E2F8, SLC27A6, SPARCL1, POP7, FABP4, TFAP2C, CILP, INHBB, DNAJA3, F13A1, SLC24A3, OPN3, TMEM45A, SERPINB9,
LPCAT1, FRZB, CAV1, TTC39A, TPPP3, CFH, MXRA5, PPA1, PCMTD2, CYB5A, PLAAT3, GNAS, RSAD2, SEPHS1, LAMP5, KRT23, PDE10A, GAS1, G0S2, SUB1, ADO, CPB1, COL4A5, EEF1A2, IGF1,
DLD, GAL, PAEP, GULP1, MRPS2, DIO2, NQO2, COL5A2, ARNT2, NVL, GOLM1, HOPX, ARHGAP29, GREB1, OAS3, IMP3, NNMT, ESR1, KCNS3, ADGRG2, ENOPH1, AFF1, KCNK3, SUV39H1, GATM,
SERPING1, GTF3A, ADIPOQ, SMYD3, BAD, GREM1, DCN, TPD52, ZNF232, CCL5, LY6E, SCUBE2, IMPA2, APBB2, MX1, ADGRG6, PLK2, FTO, PPP1R1A, DNMT3B, PDLIM3, ADRA2A, RTN2, IFIT3, CRIP1,
PWP1, FBXO28, CAV2, KRT7, MAGI1, SRM, FBLN2, ISOC1, BST2, USP6NL, SERPINA5, PLK1, PEG10, TUSC3, SLC30A1, APOD, CRY1, SCGB2A1, ISCA1, HSPA8, TNFSF10, RBPMS, ADCY9, NME7, TMPRSS3,
CRIP2, HSPB8, TRIM14, FSTL1, KMO, LIMCH1, PDGFD, HAL, PMCH, MAP3K7CL, HOXC6, FGG, CST6, ACSL1, SALL2, PBX3, RET, CDKN2C, ZNF281, RBM3, NLRP2, IFIT1, NXN, HOMER2, PRKAR2B,
FKBP4, SSBP2, CALML5, PPL, ENPEP, MTUS1, FASTKD3, DPYSL3, TNFAIP6, TMX4, ANK2, DPT, LPAR2, PRKAG2, DLG5, PCSK5, FGB, RRAD, IFI6, SELENOP, RGS5, CXCL14, PDGFRL, HABP2, AMOTL2,
CXCL9, ARG2, C3, HSD17B2, PTGER3, PIK3C2B, IFI44L, INPP4B, COL3A1, PRDX2, RGCC, SLC39A14, DEGS1, CHSY1, AQP3, COL15A1, DCLK1, THAP11, KRT2, STK39, NAT1, ASPN, VTCN1, CDKN1C, NR2F6,
THY1, KRT18, ITIH5, CAMSAP2, BRD3OS, CHN1, IGF2BP3, LRIG1, NOL3, FGFR2, MTRR, CP, MTCL1, KLHL23, SCGB2A2, MYC, MSANTD2, OSR2, SOX11, ZBTB18, PDZD2, SLC29A1, PGAM1, ZMIZ1, MFAP5,
FAM13A, KCTD3, NPY1R, ARHGEF40, CRABP2, USP13, CNIH4, PIP, MB, ORC1, ANGPTL2, CFD, IGFBP1, SLURP1, EFEMP1, NLGN4X, USP10, TEAD4, TENT4A, MMP2, SH3BGRL, NOTCH2NLA

Down-regulated or lower (249):
SLA SAT1 HSD17B6 IL2RG LCP2 VIL1 BCL2A1 LEF1 NOTCH1 NPY FOSL1 MYB ITGA6 EMX2 SPINK4 SPP1 PALLD ATP9A CPA3 CDX1 SCN3A KRT6B CACNA1A SLC14A1 ATP2B1
MMP12 LAMA3 CHI3L1 PRSS21 RGS4 ZNF274 IRF6 ARAP2 SERPINA1 SATB2 ATP8A1 SLC27A2 KLF5 DNASE1L3 GGH FAM107A CRYL1 SLCO1B3 KRT16 SOSTDC1 ADAMDEC1 LZTS3 HACD1 APOC2 ENC1
S100A12 PCK2 TNFAIP3 JAG1 MAL TNFRSF1B HMOX1 DKK3 A1CF XYLT1 TGFBR2 ABCC1 CAPN3 RNF167 PIGP COCH ALDH1A1 EPS8L3 CTSS OLFM4 LAMP3 CD3D CSTB LGR5 AMACR
SNAI2 FABP1 SELL EIF5 RRBP1 CDC42EP3 MUC2 ERAP2 BMP6 SCD CEACAM5 MRPS16 PHLDA1 RHOB SMC6 MS4A4A SLC67A1 ID4 CDC20 SLC7A7 CLCA1 HEPH TRIM44 SRC INHBA
FGR LTA4H ECM1 RAI14 ACTN1 RRAGD PSMG1 SMAD6 SLC7A11 FPR1 NEBL ALDH1A2 ADH1C RNF43 POU2AF1 EPHB2 TSPAN7 GYPC COG7 LCN2 SRGN HMGCS2 DNAJB1 QPCT KLF2
PTX3 HSPH1 TNIP1 CES1 PTPRN2 TSPO HES1 TBX2 BAG3 AKAP12 DDIT4 LTBP1 GALNT12 DOK5 TOX CD52 ACP5 ETHE1 TPD52L1 SPON1 HIVEP2 PFKL GNAI1 TCTA HIPK3
IL13RA2 DHRS3 PADI2 NT5E GALNT3 ID3 FAM171A1 FERMT1 KRT6A VOPP1 TCF7 TRIB2 RASGRP1 WFDC1 LCK CYP3A4 GSTP1 MAN1A1 EFNB2 ARHGEF3 ADD3 KCNN4 FOXG1 COBLL1 RUBCNL
CTBS SPRY2 TLR4 AOC1 SERINC5 PHACTR1 POFUT2 RNASE6 CEMIP VEGFA PCP4 EAPP CDKN1A MAFF KLF9 CDH17 ITGB4 PRNP INPP5F LXN GM2A HTRA1 FCN1 ATP1A1 PRR7
NDRG1 FXYD3 GMDS FCGBP ZG16 RBP4 GPA33 HERPUD1 GPER1 NOX1 FUCA1 CXADR ALCAM GSTZ1 SPOCK2 BAMBI LMO4 ATP10B IGFBP2 SULT1A1 TARBP1 FGFBP1 S100A9 MAST4 C5AR1
FOS ID1 GPX2 DPEP1 ANG ADH6 FSCN1 AK1 TMPRSS4 HPCAL1 DUOX2 TAF15 LPXN NMRK1 MICAL2 TRPV2 CAPG FGFR3 GOLIM4 PPFIA1 ENO2 NTS SYT11 CTSB
